Organism: Homo sapiens
Source: Harmonizome dataset Carcinogenome Chemical Perturbation Carcinogenicity Signatures
Set type: small molecule perturbation
Association: gene-small molecule perturbation associations by differential expression of gene following small molecule perturbation
Measurement: gene expression by L1000 assay

Increased expression (4):
RPL39L, MMP1, NR1H2, CCL2

Decreased expression (11):
TNIP1, PPP2R5E, PPP2R3C, ARID4B, PLP2, BASP1, TLK2, STXBP2, RPA3, FBXO21, TAF15

Gene set: CRCGN016_MCF10A.WT.HP_24H:N19
fenthion 105.64 um perturbation at 24 h in MCF10A.WT.HP (Carcinogenome)
